# Intermittent Delays Sensitizing Rechallenge GSE117123 2

Organism: Homo sapiens
Source: Enrichr library RNAseq Automatic GEO Signatures Human
Set type: genes differentially expressed between conditions of a GEO RNA-seq study

Up-regulated or higher (250):
EMP1, THBS1, TUBA1A, TNFRSF12A, SPOCD1, LACTB, SPANXC, FLNA, PDLIM1, SYNC, GPC4, POPDC3, HMOX1, S100A1, MYH9, TGFB2, PLXNA4, FLNC, DKK3, MAP1B, PALLD, CCN2, COL5A3, PHGDH, BIRC2,
TPM1, MGAT5B, TRIM22, ITGA11, VEGFC, PID1, SERPINE1, CCDC80, C1orf198, CDH2, COL8A1, H2AC6, GLIPR1, PDZRN3, GPR176, PEG10, DSTN, FADS3, MMP2, SEMA3C, JDP2, OLFML2A, PTGR1, TBL1X, AKR1C3,
JAG1, RNF128, TGFBI, ELL2, MXRA5, FBN1, BRAF, C12orf75, WWC1, CCBE1, COL6A3, SYTL2, PDGFC, RFTN1, NUPR1, CAVIN1, LRRC15, ADAMTS15, BGN, MAGEC2, PRSS23, GBP3, SMAD7, KDELR3, PHLDB2,
SNAPC1, CPA4, JUN, TXNRD1, GCLM, OTULINL, LOXL2, LFNG, HBEGF, PCOLCE2, PFN2, TSPAN12, PMP22, FST, COL1A1, ATF3, NRG1, SLC7A11, PDE1C, FSTL1, SPANXB1, RIN2, XAGE1A, FOSL2, NRP1,
MAGEA10, TRIML2, OLFML3, RCN1, MAP3K14, DNAJB4, CARD10, PORCN, APOL6, GBP1, P4HA2, MICAL2, CHAC1, GPAT3, NRCAM, NAV3, ANXA2, TPST2, CKAP4, MN1, PODXL, ITGA5, LRIG1, INHBA, ST8SIA2,
ASNS, PLEKHS1, MPRIP, CRISPLD2, PTPN21, BEND6, SLC12A8, NT5E, AOX1, TPM4, NUAK1, TMSB4X, ADAMTS12, CALD1, SERTAD4, MARCHF4, CD163L1, CBS, COL4A1, NTN4, DLGAP4, FHL2, WASF3, BDNF, OPRD1,
CHST3, TXNIP, KCNE4, TTLL7, NEFL, CLU, NNMT, SLC2A1, NCEH1, CD96, MTHFD2, MYLK, LHFPL6, XAGE1B, FTH1, DCBLD2, LASP1, RDH10, WNT5A, SPOCK1, CDC42EP3, CDC42EP1, PTPRN, ITGA3, ANGPTL2,
SNAI2, L1CAM, KCNMA1, TNS1, VEGFA, PCK2, SYNJ2, SYNPO, ARL4C, PEA15, LTBP2, NGFR, MARCKS, TCF7, IGFN1, SLC38A1, PDLIM7, CRIM1, SEL1L3, ME1, COL5A2, DTWD1, CNN3, PAX8, RP11-443P15.2,
SRPX2, NFASC, CAPN2, DMTN, F2RL2, SAMD9L, CNN2, RASSF4, F2R, ABCC2, CD36, SERPINB2, SEMA7A, NTM, LMO7, CCN1, LCP1, COL5A1, FSTL3, HR, EDIL3, CD24, ERRFI1, AJUBA, EHD2,
SCG5, MLLT11, TCF4, AXL, GPC1, SH3BP4, DACT1, DDAH1, AMPH, ABLIM3, AMOTL2, PMEPA1, RHOB, SMURF2, P3H2, ALCAM, PTK7, GLI1, IL7R, MYOF, TRIM16L, PRKAG2, CRYAB, CAV1, ANXA1

Down-regulated or lower (250):
CHST11 ALDH4A1 MIMS1 PRXL2A SORCS1 AGMO MBOAT1 SLC7A8 KANK1 SAT1 CAPN3 FOLH1 MBP FABP7 MYO10 HTR2B SNED1 RELL1 GYPC LZTS1 SPRY2 FZD7 UCN2 TSPAN14 AFAP1
PCDH7 BAHCC1 LITAF ITIH6 ZC3H13 CLCN7 ETV4 SCD ST3GAL6 ICAM1 BAALC TYR PLEKHH1 NAV2 GPM6B CSPG4 AKAP12 SRGAP1 APOLD1 LYST GLDC MLANA FASN TMEM164 IGSF3
TDRD7 PLCG1 NBL1 AP1S2 CD200 SLC67A1 CPN1 ZMYND8 ARSB FGD4 PMEL TUBA8 GYG2 LDLRAD3 DOCK10 IFI16 PHLPP1 ARHGEF35 ITGB3 ITGA9 NELL1 FAM174B SLC45A2 LGALS3 GREB1
KLF9 CHCHD6 TBX2 C10orf90 GNG7 SOX8 KAT2B PRKAR1B LOXL4 ZDHHC20 HOXD13 CDK2 FAM78B THEM4 ARHGEF34P TNFRSF21 GDF15 NRP2 TBC1D14 TMC6 CIITA P2RX7 RENBP METTL9 TUBB4A
KREMEN1 PLA1A TANC1 ACSS3 MYEF2 DAAM2 IRF4 MAG LGI3 TTYH2 CD63 ALDH1A3 MXI1 DHRS3 ANXA5 ADGRB1 RNF125 PPM1K GDF11 CD74 PDE3B SLC24A5 TNFRSF14 CTHRC1 ASB2
TBXAS1 SH3TC1 NRROS DCT GHR RAB38 SH2B3 NR4A2 PLAAT3 WDR91 RASSF3 CFI HEY1 SEMA6B TLNRD1 MCOLN3 ADGRG1 COL15A1 SLC39A8 COL19A1 LPL APOE LEF1 GPRC5B TMEM229B
PPARGC1A ANKH ADCY1 SIRPA EDNRB DLX1 NFATC2 ESRP1 MREG EGR3 CPVL MARCKSL1 CELF2 STAT5A INTS9 HLA-DPA1 ARNT2 OSBPL1A NUP210 RXRG STOM POSTN SLC5A6 C1orf21 SNTB1
NFIA FADS2 FAXDC2 ZNF106 STXBP1 STX7 DMRT2 GAB2 RGS12 MITF NDRG1 ST8SIA1 ATP1A1 TRIB2 MMP1 BEST1 BCL2A1 SDCBP RAB17 MTSS1 SAMD4A NHLRC3 RNF157 SERPINA3 DUSP4
TF PLXNA1 ACP5 FARP2 RGS1 LHFPL2 QDPR ASPNAT SPRY4 FBXO32 PFKFB4 SGK1 ETV5 MED28 GALNT3 ZCCHC24 LRP2 SREBF1 ASAH1 INPP5F LRATD2 RPS6KA5 STK10 BIN3 TRIM63
GJB1 RNF144A MTUS1 ANKS1A C1QTNF3 SPRY1 PPP1R12B RRAGD HLA-DRA PPM1H CERS4 LPXN FXYD3 ETV1 COL14A1 LIMD1 SORT1 EBF3 SNCA MC1R G3BP2 ITPKB PLP1 WWTR1 SLC43A3

Study: GSE117123
